Down-regulated Genes In Corrected NPCs Vs HD NPCs GSE93767
Homo sapiens, Enrichr library HDSigDB Human 2021

Study: GSE93767
Set type: gene signatures collected for Huntington's disease research
Resource: https://www.hdinhd.org/

Genes (24):
- LY6E (lymphocyte antigen 6 family member E)
- JRK (Jrk helix-turn-helix protein)
- CHCHD2P9 (coiled-coil-helix-coiled-coil-helix domain containing 2 pseudogene 9)
- PRSS30P (serine protease 30, pseudogene)
- NWD2 (NACHT and WD repeat domain containing 2)
- ADH1C (alcohol dehydrogenase 1C (class I), gamma polypeptide)
- REC8 (REC8 meiotic cohesin complex component)
- NOP2 (NOP2 nucleolar protein)
- IL17RD (interleukin 17 receptor D)
- CHCHD2 (coiled-coil-helix-coiled-coil-helix domain containing 2)
- THEM6 (thioesterase superfamily member 6)
- CFAP36 (cilia and flagella associated protein 36)
- LY6H (lymphocyte antigen 6 family member H)
- TSPYL3 (TSPY like 3)
- ZNF22 (zinc finger protein 22)
- AP5B1 (adaptor related protein complex 5 subunit beta 1)
- RPTN (repetin)
- CTSF (cathepsin F)
- LGR6 (leucine rich repeat containing G protein-coupled receptor 6)
- INSYN2A (inhibitory synaptic factor 2A)
- TSPYL5 (TSPY like 5)
- ADH1B (alcohol dehydrogenase 1B (class I), beta polypeptide)
- ADH1A (alcohol dehydrogenase 1A (class I), alpha polypeptide)
- VPS13D (vacuolar protein sorting 13 homolog D)
